# Ixazomib citrate_SW 1088

Organism: Homo sapiens
Source: Harmonizome dataset Tahoe Therapeutics Tahoe 100M Perturbation Atlas
Set type: drug perturbation
Association: gene-drug perturbation associations by differential expression of gene following drug perturbation
Measurement: gene expression by RNA-seq

Ixazomib citrate perturbation in SW 1088 cell line (Tahoe Therapeutics)

Increased expression (100):
- HSP90AA1 (heat shock protein 90 alpha family class A member 1)
- GAPDH (glyceraldehyde-3-phosphate dehydrogenase)
- HSP90AB1 (heat shock protein 90 alpha family class B member 1)
- HSPA8 (heat shock protein family A (Hsp70) member 8)
- HSPD1 (heat shock protein family D (Hsp60) member 1)
- UBC (ubiquitin C)
- PTMA (prothymosin alpha)
- CD44 (CD44 molecule (IN blood group))
- NPM1 (nucleophosmin 1)
- SPARC (secreted protein acidic and cysteine rich)
- FTL (ferritin light chain)
- MYH9 (myosin heavy chain 9)
- ZC3HAV1 (zinc finger CCCH-type containing, antiviral 1)
- B2M (beta-2-microglobulin)
- MT2A (metallothionein 2A)
- PABPC1 (poly(A) binding protein cytoplasmic 1)
- HSPB1 (heat shock protein family B (small) member 1)
- HSPH1 (heat shock protein family H (Hsp110) member 1)
- H3-3B (H3.3 histone B)
- SQSTM1 (sequestosome 1)
- TAPBP (TAP binding protein)
- PPP2R2A (protein phosphatase 2 regulatory subunit Balpha)
- YWHAQ (tyrosine 3-monooxygenase/tryptophan 5-monooxygenase activation protein theta)
- TXNIP (thioredoxin interacting protein)
- CTSB (cathepsin B)
- ELL2 (elongation factor for RNA polymerase II 2)
- NAP1L1 (nucleosome assembly protein 1 like 1)
- DDX1 (DEAD-box helicase 1)
- TMED9 (transmembrane p24 trafficking protein 9)
- LUC7L3 (LUC7 like 3 pre-mRNA splicing factor)
- EEF2 (eukaryotic translation elongation factor 2)
- KTN1 (kinectin 1)
- PSMD14 (proteasome 26S subunit, non-ATPase 14)
- MAP4K4 (mitogen-activated protein kinase kinase kinase kinase 4)
- RYBP (RING1 and YY1 binding protein)
- PRRC2C (proline rich coiled-coil 2C)
- HNRNPU (heterogeneous nuclear ribonucleoprotein U)
- P4HA1 (prolyl 4-hydroxylase subunit alpha 1)
- ANLN (anillin, actin binding protein)
- DIAPH3 (diaphanous related formin 3)
- COL1A2 (collagen type I alpha 2 chain)
- PRPF40A (pre-mRNA processing factor 40A)
- ARRDC3 (arrestin domain containing 3)
- SLC2A3 (solute carrier family 2 member 3)
- CD109 (CD109 molecule)
- RPS6 (ribosomal protein S6)
- CADM1 (cell adhesion molecule 1)
- UGCG (UDP-glucose ceramide glucosyltransferase)
- TXNRD1 (thioredoxin reductase 1)
- HNRNPDL (heterogeneous nuclear ribonucleoprotein D like)
- RPS19 (ribosomal protein S19)
- PNN (pinin, desmosome associated protein)
- KIF5B (kinesin family member 5B)
- MSN (moesin)
- RPL37A (ribosomal protein L37a)
- RPS5 (ribosomal protein S5)
- EIF3A (eukaryotic translation initiation factor 3 subunit A)
- CALM2 (calmodulin 2)
- RPLP0 (ribosomal protein lateral stalk subunit P0)
- JUN (Jun proto-oncogene, AP-1 transcription factor subunit)
- TUBA1B (tubulin alpha 1b)
- BHLHE40 (basic helix-loop-helix family member e40)
- TPM3 (tropomyosin 3)
- EIF3E (eukaryotic translation initiation factor 3 subunit E)
- IGFBP7 (insulin like growth factor binding protein 7)
- NFKBIA (NFKB inhibitor alpha)
- TMBIM6 (transmembrane BAX inhibitor motif containing 6)
- PHLDA1 (pleckstrin homology like domain family A member 1)
- BIRC2 (baculoviral IAP repeat containing 2)
- RNF145 (ring finger protein 145)
- BCLAF1 (BCL2 associated transcription factor 1)
- PCM1 (pericentriolar material 1)
- CTNNB1 (catenin beta 1)
- ANXA1 (annexin A1)
- AKAP13 (A-kinase anchoring protein 13)
- PTBP2 (polypyrimidine tract binding protein 2)
- SMARCA5 (SNF2 related chromatin remodeling ATPase 5)
- APLP2 (amyloid beta precursor like protein 2)
- RPL32 (ribosomal protein L32)
- RAD23B (RAD23 nucleotide excision repair protein B)
- IRF1 (interferon regulatory factor 1)
- NALF1 (NALCN channel auxiliary factor 1)
- UBXN4 (UBX domain protein 4)
- USP3 (ubiquitin specific peptidase 3)
- YWHAG (tyrosine 3-monooxygenase/tryptophan 5-monooxygenase activation protein gamma)
- KMT2E (lysine methyltransferase 2E (inactive))
- CCNL1 (cyclin L1)
- PCBP2 (poly(rC) binding protein 2)
- NUCKS1 (nuclear casein kinase and cyclin dependent kinase substrate 1)
- DSTN (destrin, actin depolymerizing factor)
- NCAPG2 (non-SMC condensin II complex subunit G2)
- SOD2 (superoxide dismutase 2)
- GALNT2 (polypeptide N-acetylgalactosaminyltransferase 2)
- SPTBN1 (spectrin beta, non-erythrocytic 1)
- HMGA1 (high mobility group AT-hook 1)
- TENT2 (terminal nucleotidyltransferase 2)
- RPS8 (ribosomal protein S8)
- MED10 (mediator complex subunit 10)
- RPL30 (ribosomal protein L30)
- PSMA7 (proteasome 20S subunit alpha 7)

Decreased expression (100):
- IGFBP3 (insulin like growth factor binding protein 3)
- HSP90B1 (heat shock protein 90 beta family member 1)
- FN1 (fibronectin 1)
- HSPA5 (heat shock protein family A (Hsp70) member 5)
- TGFBI (transforming growth factor beta induced)
- CDH13 (cadherin 13)
- COL6A3 (collagen type VI alpha 3 chain)
- EGFR (epidermal growth factor receptor)
- F3 (coagulation factor III, tissue factor)
- NRXN3 (neurexin 3)
- AGAP1 (ArfGAP with GTPase domain, ankyrin repeat and PH domain 1)
- COL5A1 (collagen type V alpha 1 chain)
- TNS3 (tensin 3)
- PRSS23 (serine protease 23)
- SEC31A (SEC31 homolog A, COPII component)
- PRELID2 (PRELI domain containing 2)
- PSD3 (pleckstrin and Sec7 domain containing 3)
- SEMA5A (semaphorin 5A)
- RAI14 (retinoic acid induced 14)
- LIMS1 (LIM zinc finger domain containing 1)
- AHNAK (AHNAK nucleoprotein)
- ZMYND8 (zinc finger MYND-type containing 8)
- PTPN12 (protein tyrosine phosphatase non-receptor type 12)
- ERRFI1 (ERBB receptor feedback inhibitor 1)
- WSB1 (WD repeat and SOCS box containing 1)
- ITGA2 (integrin subunit alpha 2)
- STC1 (stanniocalcin 1)
- RABGEF1 (RAB guanine nucleotide exchange factor 1)
- CALU (calumenin)
- LOX (lysyl oxidase)
- CANX (calnexin)
- DPYD (dihydropyrimidine dehydrogenase)
- ATXN1 (ataxin 1)
- NAV1 (neuron navigator 1)
- HLA-C (major histocompatibility complex, class I, C)
- LOXL2 (lysyl oxidase like 2)
- CALD1 (caldesmon 1)
- EXOC4 (exocyst complex component 4)
- EFNA5 (ephrin A5)
- COG6 (component of oligomeric golgi complex 6)
- TIMP3 (TIMP metallopeptidase inhibitor 3)
- TMEM158 (transmembrane protein 158)
- SERPINE2 (serpin family E member 2)
- HMGA2 (high mobility group AT-hook 2)
- CDK13 (cyclin dependent kinase 13)
- COL6A2 (collagen type VI alpha 2 chain)
- P4HA2 (prolyl 4-hydroxylase subunit alpha 2)
- CHD9 (chromodomain helicase DNA binding protein 9)
- PRKCA (protein kinase C alpha)
- GNB1 (G protein subunit beta 1)
- ZCCHC7 (zinc finger CCHC-type containing 7)
- FBXO11 (F-box protein 11)
- FNIP1 (folliculin interacting protein 1)
- TTC3 (tetratricopeptide repeat domain 3)
- VEGFA (vascular endothelial growth factor A)
- GLIS3 (GLIS family zinc finger 3)
- ITPR1 (inositol 1,4,5-trisphosphate receptor type 1)
- GBE1 (1,4-alpha-glucan branching enzyme 1)
- KMT2C (lysine methyltransferase 2C)
- TENT5A (terminal nucleotidyltransferase 5A)
- USP34 (ubiquitin specific peptidase 34)
- RBMS3 (RNA binding motif single stranded interacting protein 3)
- ARHGEF10 (Rho guanine nucleotide exchange factor 10)
- GFPT1 (glutamine--fructose-6-phosphate transaminase 1)
- IL6ST (interleukin 6 cytokine family signal transducer)
- KAZN (kazrin, periplakin interacting protein)
- N4BP2L2 (NEDD4 binding protein 2 like 2)
- TMEM165 (transmembrane protein 165)
- HM13 (histocompatibility minor 13)
- YIPF5 (Yip1 domain family member 5)
- FRMD4A (FERM domain containing 4A)
- AKAP9 (A-kinase anchoring protein 9)
- SOX5 (SRY-box transcription factor 5)
- RUNX1 (RUNX family transcription factor 1)
- P4HB (prolyl 4-hydroxylase subunit beta)
- ERC2 (ELKS/RAB6-interacting/CAST family member 2)
- EXT1 (exostosin glycosyltransferase 1)
- IL6 (interleukin 6)
- ANKIB1 (ankyrin repeat and IBR domain containing 1)
- NHS (NHS actin remodeling regulator)
- ERO1A (endoplasmic reticulum oxidoreductase 1 alpha)
- ZSWIM6 (zinc finger SWIM-type containing 6)
- OSMR (oncostatin M receptor)
- IMMP2L (inner mitochondrial membrane peptidase subunit 2)
- DNAH11 (dynein axonemal heavy chain 11)
- ZBTB20 (zinc finger and BTB domain containing 20)
- TRIO (trio Rho guanine nucleotide exchange factor)
- BACE2 (beta-secretase 2)
- MYLK (myosin light chain kinase)
- VCL (vinculin)
- HERC4 (HECT and RLD domain containing E3 ubiquitin protein ligase 4)
- PLOD2 (procollagen-lysine,2-oxoglutarate 5-dioxygenase 2)
- CXCL8 (C-X-C motif chemokine ligand 8)
- NCOR2 (nuclear receptor corepressor 2)
- PMM2 (phosphomannomutase 2)
- RERE (arginine-glutamic acid dipeptide repeats)
- PALM2AKAP2 (PALM2 and AKAP2 fusion)
- AK1 (adenylate kinase 1)
- ROBO1 (roundabout guidance receptor 1)
- PDIA5 (protein disulfide isomerase family A member 5)
